Gene set: GSE43106 FatDiet 129P2OlaHsd Mm Chip Liver
Species: Homo sapiens
Database: Enrichr library Diabetes Perturbations GEO 2022
Study: GSE43106
Set type: genes differentially expressed in disease samples or models against controls
Resource: https://appyters.maayanlab.cloud/#/Gene_Expression_T2D_Signatures

Down-regulated or lower (178):
GP2, FAM107B, LCP2, CD207, PRKCB, PREX2, RGS16, C1QA, PLD4, SLC22A5, MGLL, ERBB2, SLC8A1, ECH1, NMRK1, PTPRC, SRSF3, CTRB1, ALG6, UGT3A1, CHD9, UCP2, LIPG, RNASE1, IGSF6,
TYROBP, FZD8, CD5L, CD52, ARHGDIB, CTRL, CEL, NRP1, SPIC, THRSP, ABCD2, FABP2, SATB1, TMTC2, SLC17A8, PLA2G4A, TLR1, PGM3, BHLHE40, SAMD9L, TEF, FCER1G, RAB30, SAA2, ADGRE1,
TMSB4X, VCAM1, SAA1, PPARA, LCN2, TNFSF10, TFEC, DOCK10, HACD4, C4A, EFNA5, G0S2, MYO9A, ANKRD12, LRG1, ALDH3A2, TAF9B, CAV1, FGL2, CD300E, CD44, CYSLTR1, PNLIPRP2, PRG4, CLEC9A,
GLS, ALAS1, SDC3, GPD2, PRSS2, PNLIP, HMOX1, SERPINA7, POSTN, COX6B2, NCKAP1L, ST3GAL5, KLF10, AOAH, DECR2, VWA8, DBP, CELA2A, NOTCH4, CPB1, TM6SF1, RASGRP1, PNLIPRP1, SLC25A30, SREBF1,
AIF1, NRG4, CYP26A1, FABP7, CLEC7A, KLHL33, SPI1, SPRY4, FPR1, CHRNA2, PAQR9, CIART, IL2RG, CELA3B, WEE1, ANGPTL4, RARRES1, ARHGEF9, CTSS, CPA2, NCEH1, USP2, INHBE, SAA4, DMBT1,
CERS6, CFP, DERL3, VNN1, PER2, P2RY13, CPA1, RGS2, BANK1, VAV1, ASIC5, MTNR1A, MFSD2A, PLEK, CYTH4, CSF2RB, NR1I3, CLPS, CD300LD, C7, C1QC, TLR8, C1QB, CPT1A, CYBB,
PER3, CLEC12A, CELF2, CD180, VSIG4, CD53, MPEG1, CHD7, MUSTN1, RTN4, CELA1, TREML4, IL1B, CTSE, PCOLCE2, NREP, FGL1, CD68, KDM5D, STAP1, DIO1, KCNK5, ECI2, MORC3, CTRC,
SYCN, C3AR1, LY86
